LJP005 BT20 3H-torin-2-1.11
Homo sapiens, Enrichr library LINCS L1000 Chem Pert

Set type: genes differentially expressed after treatment with a drug or compound
Resource: https://clue.io/

Up-regulated or higher (33):
MAGEA3 ABHD4 WWP1 GRAMD1C NOTCH2NLA IRS2 WASHC4 CHEK2 MX2 ARID5B GBP2 GUSBP3 ZMAT3 BTG1 DMXL2 N4BP2L2 CEBPD ADGRG6 HSD17B11 LOC100272216 AZGP1 CPD HBP1 RARRES1 KHDC4
PIK3IP1 MAOA PDCD6 ZNF217 PSPC1 RGS5 MAGEA6 VPS13C

Down-regulated or lower (19):
AREG, CA2, CCT2, CD59, CIAPIN1, EPAS1, EZR, FGFBP1, FOLR1, GSTP1, KRT6B, LTF, MAT2A, PALLD, PI3, PNP, PRKAR2B, TICAM1, YTHDF1
